Set: Yellow Module Eigengene Expression Profile Across Striatal Astrocytes Of R6/2 And Q175 Mice PMID31619545
Species: Homo sapiens
Database: Enrichr library HDSigDB Human 2021
Study: PMID:31619545
Set type: gene signatures collected for Huntington's disease research
Resource: https://www.hdinhd.org/

Genes (745):
MAPK6, CACNA2D3, FGF17, NEUROD2, CEP19, KRT9, NRGN, VPS9D1, JSRP1, PTPRU, HRAS, MRC2, ADRA2B, LAMP5, RTN4RL1, BNIPL, IVNS1ABP, MYO5B, GUCY2C, RASGEF1A, SOWAHB, SMIM13, RASL11B, CFAP92, SYT12,
AGAP2, SERPINB8, LRRC32, MC3R, MN1, TNFRSF4, MSANTD3-TMEFF1, SFN, IGSF9B, KCNV1, DMKN, PKIG, SV2C, PLEKHG4, BCR, CA7, CCR6, GXYLT2, TMEM114, NPTX2, LZTS3, JAG1, MAST3, RPL31, GPR68,
ADPRHL1, PHYHIP, CHRNA4, MC4R, LEMD1, ZMAT4, FANCB, KLHL2, HECW2, KCNQ3, DUSP4, NWD2, MEGF11, GNG7, DOK3, TMEM116, ADAMTS17, RFC5, FGF9, ABCC6, AREL1, CCSAP, SBSN, PDE7B, SLC38A8,
OACYLP, CRTAC1, RAB40A, WNK4, TMEFF1, NR4A1, KCNB1, NEUROD6, UPB1, SEMA7A, SH3BGRL2, KCNH3, GFRA2, SLC6A6, ABCC8, FAM135B, TRIB3, HS3ST2, GRM1, SCRN3, KIF17, LRRC20, PAPPA2, CCKBR, CALM3,
NECAB2, CACNA1I, CLEC12A, ZCWPW1, RBM34, CCDC187, HTR4, ERLIN1, ANKRD23, FSBP, HTR1D, INHBA, RNF112, ITGA11, SLC26A5, ADCY1, RARB, VGF, KASH5, TRPC6, GAS2L1, RYR2, PNPLA1, SNN, GPR26,
CARTPT, CPNE5, MAMSTR, NEK2, NOD2, SLC39A2, PPP1CA, OSBPL3, SMURF1, PPP1R7, GFOD1, RABL3, CDHR1, GPX6, SYNE1, CLSPN, GALNT17, ETNPPL, BRSK1, ACVR1, LGI2, ANKMY1, PARP6, CTXN1, PTCH2,
LPGAT1, FHIP2B, SYNPO2, NPTX1, FBXL21P, MAPK11, LRRK2, CWH43, EPHA10, MCIDAS, PPP1R1A, VPS50, PCP4L1, ADCY9, OVGP1, SLC30A3, SEPTIN5, DOK4, CCM2, IGFBP6, KCNT1, LDLRAD4, GALNT18, IRAK1BP1, AGFG2,
CYP2A6, LPCAT4, TMEM38A, RPS6KA4, ATP6V1C2, IFI27, GRIK2, ABCG2, IGFN1, RAB40AL, RGS10, PDLIM3, FOXO6, CHST9, BANK1, CYP46A1, HPCAL4, PAPLN, MGAT5B, GPR52, DUSP1, LYST, NPTN, MYO3B, KCNJ12,
PRIMA1, KALRN, FAM241A, TTC39DP, KCNAB2, PDP1, RYR1, FGF16, LCAT, VWA7, TDRP, ASB2, KCNA4, HPCAL1, GABRA4, SYT9, CORT, FBXL16, ANKRD35, IRF6, PDZD2, YPEL5, REM2, PPM1A, HYAL3,
PIWIL2, VAT1L, VWC2, IER5L, GPR83, EEPD1, ESYT3, BAIAP2L2, SV2B, SSTR3, LRRC3, NARF, CYP2A13, DNAJC28, THRSP, INKA2, SLC16A6, ST3GAL5, PAQR9, TPO, CROCC, SATB2, ODF4, DAZ2, LYNX1,
ZSWIM6, PHF24, TPH2, ENC1, OTOF, SLC22A3, THBD, SCYL3, EGR2, NRM, B4GALNT3, COL19A1, ACHE, LRRC10B, ADRA2C, COL11A2, RRAGD, PRPF40B, RFLNB, OXGR1, PRMT8, KIF27, ZNF541, MAFA, CAMK2B,
DDX11L8, TLE2, SRPK1, ZNRF1, DEPTOR, FUT2BP, NRG2, NPAS2, CAMK1G, RNF169, KCNJ11, SCN2B, ZNF365, PLCH2, DGKZ, SYT13, MYT1L, TAMALIN, TRAIP, GRIP2, DERL3, ARID3B, SPEG, LAMB3, CABP7,
HENMT1, CNTNAP1, ANKRD13B, ALOX12B, HAS3, KCNS3, WDR54, INPP5J, TIAM2, EPHA8, INF2, SLC60A1, IFI27L2, XPC, VSTM2B, TNFRSF25, SDK1, GDPD5, DIPK1A, CYP2S1, ST8SIA2, DDX12P, IMPG1, STAB2, FAM78A,
PGAM2, ANKRD33B, CISH, LYNX1-SLURP2, GPR158, RHOBTB2, FIBCD1, CABP1, BRWD1, KCNK3, E2F1, SORT1, THSD4, ACAP3, SNAI3, EFNA3, XKRX, PSD, PRCD, CPNE9, RBP4, PRRT3, MARVELD3, KCNC1, RHBDL3,
TMOD1, ANO2, SOCS2, BRINP2, WNT8B, GPC3, PLB1, MCTS1, CACNA1H, TPD52L1, CYLD, TMEM132A, XRRA1, KCNQ2, DAZ3, ASTN2, CRISPLD1, CCDC42, ADARB1, RAB26, AMHR2, IL20RA, FST, CSNK1G2, MAPK1,
DGKG, ROR1, ZNF667, CRH, ACTN1, ACVRL1, GOLGA7B, HTR2A, RTN4RL2, PTPRVP, OSBP2, GDNF, NR4A2, SEC14L1, ZBTB8A, WFDC3, PWWP2B, DAZ4, BMP3, KCTD17, CCL25, KCNJ4, GRIN2A, RPS6KA5, PPFIA4,
PDE2A, KIAA1671, TBR1, OFD1, PGRMC2, NXPH3, USP28, CALM1, L3MBTL4, PHEX, SHC2, ADRA1D, PARD6B, DNAAF11, CHST15, MAPK4, IDO1, SLX4IP, RGS2, JPH3, REEP1, NEU2, CRABP2, DPF1, TMEM178A,
KCNIP1, KATNAL2, CCNO, CYP27B1, DCLK3, SLC16A7, KIAA0753, TRH, TTC9, ACTL6B, NORAD, ISM1, MMP17, SYNPO, KCNA5, SHCBP1L, TRHDE, CD164L2, KAZN, RSPO2, CDH22, FAM20C, MIR212, OTULINL, CCK,
PITPNM2, SPATA2L, FFAR3, HSPH1, ANGPTL2, CDCP1, TRABD2B, BMP2, DNAH1, EMX1, GPR61, RASL10A, CYP2A7, PLXDC1, PPM1L, PPP1R2B, NAA40, SACK1D, SLC6A8, HS3ST5, UFSP1, TARS3, SELENOI, CAMK4, RTL1,
PITPNM3, DRD2, CPLX3, VTI1B, STAC2, TGFA, NLRP10, KCNJ6, KIT, DAZL, DOC2GP, STX3, NHP2, PLD3, GPAT2, ARHGEF2, KLC1, ADCYAP1, PCP4, NXF2B, NXF2, ABCC12, CCN2, JUNB, NGEF,
CDH9, FBXO32, SLC4A11, ACAN, CRELD1, CKMT1A, PLK2, ERC2, CDK17, SEC14L3, COA7, MXD1, PPP1R16B, GPD1, CAMK2N1, CX3CL1, LRRC3B, INPP4A, SPATA13, CREBRF, NDFIP2, HVCN1, ARPP21, AGAP3, FOXF2,
ATP2A2, SIK1, SLC1A1, LRRTM1, MGAT4B, SLC17A7, DKK2, AGBL1, SCN11A, CAMKV, ANKRD2, CDK19, RGS8, SH3PXD2A, PLEC, ITGA5, ACKR2, PPP1R2P1, CKMT1B, CHN1, MYH7B, PENK, SPTBN2, KCNJ18, ARF3,
CALM2, LYPD1, TUBA4A, ACTN2, FPGT, PJA2, CORO2A, ANKRD63, RMND5A, NRSN1, MYO7B, KCNH1, BARX2, COL14A1, GASK1B, WDR17, GRM5, YOD1, CYP2R1, DLGAP3, NSMF, KLF10, AGO4, CDC42EP3, PTHLH,
CIART, SACS, TMEM40, CACNB3, GALNT14, COL6A2, NAP1L1, RASGEF1B, NETO2, SLC35F3, RNF166, TMPRSS6, ATP2B1, PI4KA, NPAS4, ACE2, PLK5, OSBPL8, RSPO1, ERF, CRACDL, BAZ1A, CACNG1, STRN, FUT2,
ARHGAP33, ADAMTS3, RAP1GAP2, TSPYL5, KLHL3, DGKH, ACE, RYR3, GPR155, SMARCD3, CCN3, DDX11, HRK, FAM43A, SSTR4, RAB11FIP4, ANO3, DOC2A, SNCA, SHANK3, RCAN2, PCSK2, RXRG, RTL5, COL6A1,
CCNF, ARHGEF39, IGFBP4, TTC8, GNA14, PLEKHG5, FOSL2, WSB2, KDM3A, KLF16, HTRA4, IFI27L1, RPUSD1, GPR42, PTPN7, PPP2R2C, DAZ1, KRT80, SFXN3, FGF11, PYCR1, SMIM35, CNTNAP4, FBLIM1, CCDC149,
MYO5C, CRABP1, CELF1, ZNF76, DIRAS2, ME2, RAPGEF4, CCDC92B, LINGO3, FBLN5, GPR6, GRM2, GPCPD1, RAB40B, INPP5A, PPP3CA, TTLL11, TMCO5B, GNB5, PLEKHA5, OBSCN, ARC, DLX6-AS1, RGS11, GPR139,
OPRK1, NXPH1, KCNG2, HCN4, GSG1L, GPR88, PTGS2, TMEM231, PPP3R1, MYO1B, RTN4R, MCF2L, VIP, ITPKA, NPFFR2, COL15A1, SLC24A4, EXTL1, CNST, USP12, RAMP3, GPR12, MAFB, RAP1GAP, DCAF17,
PKHD1L1, KCNIP3, PTPN5, OGA, MAN2A1, KRT10, SCUBE2, MACROD2, KCNU1, DNASE1L2, PMEPA1, ANKRD50, SPOCK3, ADCY4, PRDM5, ACY1, NXPH4, TH, MYH7, TUBA8, EPOP, DOC2B, SHB, PTK2B, DUSP14,
RASL10B, TMEM132B, FAM163B, SLC39A5, PRSS12, PPP1R2, IGSF9, INSYN1, ITGA9, CGNL1, FAR1, IL1RAPL2, PTCD3, SRM, CRYBG3, SLC24A2, TBC1D4, RNF207, MBTPS1, EGR1
